# acetaminophen homo sapiens gpl6244 gse27420 chdir

Organism: Homo sapiens
Source: Enrichr library Drug Perturbations from GEO 2014
Set type: genes differentially expressed after treatment with a drug or compound
Resource: http://www.ncbi.nlm.nih.gov/geo/

Up-regulated or higher (413):
ABCA5, ACBD7, ACER2, ACKR2, ACSL1, ACTA2, ADGRG1, ALPK2, ALPL, ANGPTL2, ANKRA2, ANKRD1, ANKRD13C-DT, ANLN, APOBEC3A_B, APOBEC3C, AQP3, ARHGAP11A, ARHGAP11B, ARHGEF3, ARL17B, ARL6IP1, ASF1B, ASPM, AURKB,
AXL, B3GAT3, BARD1, BGN, BHMT, BLM, BMPR2, BORA, BRCA1, BRCA2, BRIP1, BTG2, BTG3, BUB1, C18orf54, C5orf34, CBX5, CCDC15, CCDC18, CCN1, CCNB2, CCNE2, CCNF, CDC25B, CDC25C,
CDC45, CDC6, CDCA2, CDCA3, CDCA5, CDCA8, CDK1, CDKN3, CDT1, CEL, CENPA, CENPE, CENPF, CENPI, CENPL, CENPO, CENPU, CENPW, CEP128, CEP19, CEP295, CEP55, CEP89, CHAF1B, CHRNA5,
CHST6, CIP2A, CIT, CKAP2, CKAP2L, CKS1B, CLEC18B, CLSPN, CLTB, CMC2, CNNM4, COCH, COMP, CPEB4, CPLANE1, CRIP2, CRYAB, CSTA, CTSV, CYB561A3, CYGB, CYP3A4, CYP3A5, CYP4F11, CYP4F12,
CYP4F3, CYTH1, DAO, DBF4B, DCLRE1C, DDB2, DDIAS, DDR1, DEPDC1, DGKA, DHFR2, DIAPH3, DLGAP1-AS1, DLGAP5, DMXL2, DNMT3B, DOCK9, DRD5, DSN1, DTL, DZIP3, E2F2, E2F7, E2F8, EBI3,
EDNRB, EFCAB10, ELAPOR1, ELK3, EME1, ENAH, EPPK1, ERCC6L, ESCO2, ESPL1, EXO1, EYS, F8A3, FAM111B, FAM153CP, FAM171A2, FANCD2, FANCI, FAXDC2, FBXL21P, FBXO43, FBXO5, FIRRM, FOXM1, FRMD5,
FST, FSTL3, FURIN, G2E3, G6PD, GAREM1, GAS2L3, GBA1, GBP2, GCNT3, GDF11, GDF15, GEN1, GINS4, GLCCI1, GPR157, GPSM2, GTSE1, H2BC17, HAMP, HASPIN, HCAR2, HCG27, HES1, HJURP,
HLA-DRA, HMMR, HMOX1, HROB, HSD17B2, IER3, IGFBP1, IGFBP4, IQGAP3, IRF1, ISYNA1, ITGA2, ITGA3, ITGB3, JUNB, KAT2B, KIAA0513, KIAA1328, KIF11, KIF14, KIF18A, KIF20A, KIF20B, KIF23, KIF24,
KIF2C, KIF4A, KIFC1, KNL1, KNSTRN, KPNA2, LAMP3, LCN15, LCN8, LCORL, LDLRAP1, LGMN, LIF, LINC01560, LINC03040, LIPH, LOC728377, LOC81691, LOXL4, LRP10, LRRC37A2, LTBP2, MAB21L3, MAK, MASTL,
MCAM, MCM10, MEGF9, MELK, MFGE8, MFSD11, MICA, MICB, MND1, MORC4, MR1, MSH5-SAPCD1, MTFR2, MUC13, MUC21, MYBL1, MYBL2, MYO5A, NABP1, NAGA, NCAPG2, NCAPH, NCF2, NCOA1, NDC80,
NECTIN4, NEIL3, NEK2, NEMP1, NEU1, NMRAL2P, NPNT, NRSN1, NUP62CL, NUSAP1, OIP5, OR2B6, ORMDL2, OSTM1, OTUD1, PAK6, PCDHA11, PDGFA, PEA15, PGAP1, PGM2L1, PIGX, PITPNC1, PLAC1, PLEKHH2,
PLK4, PLTP, POLA2, POLD3, POLH, POLQ, PON3, PPT2-EGFL8, PRC1, PRECSIT, PRIMPOL, PRR11, PSMC3IP, PTPRU, PTTG3P, PXK, R3HDML, RAB3B, RACGAP1, RACGAP1P1, RAD51, RAD51AP1, RAI14, RBMS2, REEP2,
RGL1, RIMBP3B, RPS9, RRAD, RRAS, RRM2, RSKR, RUMY1, S100A3, SACK1D, SCARNA9, SCNN1A, SCPEP1, SERPINB9, SERPINE1, SERPINE2, SERPINI1, SFN, SFRP5, SGCB, SGO1, SGO2, SHCBP1, SKA1, SKA3,
SLC16A6, SLC23A2, SLC25A45, SLC29A1, SLC2A14, SLC2A3, SLC40A1, SLC48A1, SLC49A4, SLC4A11, SLC6A12, SMAD7, SMPD1, SMTN, SNORA20, SPAG1, SPATA18, SPC24, SPC25, SPDYE2B, SPECC1, SPN, SPSB1, SRPX2, ST6GALNAC2,
STAG3L2, STIL, STK17B, STOM, STRIP2, STXBP1, SULF2, SULT1C4, SV2A, SYNE2, TACC3, TANC1, TAPBPL, TBC1D31, TBC1D3H, TCF19, TCIM, TDRKH, TECTB, TGFB1, TGFBI, TGIF1, TICRR, TIMELESS, TIMP1,
TIMP2, TK1, TLCD5, TMEFF1, TMEM59L, TOM1L2, TOP2A, TP53I3, TP53INP1, TP53INP2, TPX2, TROAP, TSPAN13, TSPAN33, TSPY4, TTK, TTR, TUBA4A, TUSC3, TWSG1, TXNDC16, UACA, UBALD2, UBASH3B, UBD,
UBE2C, UBE2T, UCA1, UCN2, WDHD1, WEE1, XRCC2, ZFYVE1, ZMYM1, ZNF165, ZNF626, ZNF695, ZSWIM6

Down-regulated or lower (159):
OR1D5 WASHC2A SPANXA2-OT1 HP ZNF385C VSNL1 FHIT SLC45A4 FITM1 PBX2 SNORD116-18 BTN3A2 FLJ32742 PLA2G2A ASB9 SNORD79 SLC5A9 KIR2DS2 AADAC SNORD12C PROS1 HK2 CLIC1 CNNM1 CA9
DDC SKIC2 SCN1A TKFC LOX SNORD20 GOLGA8DP SUPT20HL1 NREP ADAMTSL4-AS1 KLHL14 AKR1D1 HNF4G TRIM50 FABP5P3 LOC100126582 SLC17A2 PLCXD1 H2BC18 HPR GOLGA6C SNORA13 C9orf152 SNORD64 NT5E
DNAJC12 ELOVL6 OR2T3 RPS26P11 SNORA33 PRDM10 MT1X SNORD77 RPS26 PRY2 RFC1 SNORD83A HSD3B7 SNORD82 LY6G6C ORM2 AGXT SNORA55 ANKRD20A8P GUSBP9 CASP4 UGT2B10 SNORD44 LY6G5C TSPAN8
RNASE4 NR1H4 MYOF SNORD74 ZNF616 C4BPA RPIA UBE2D3 TMA7 SNHG1 NEK3 RNU4-2 SIT1 SNORD78 WDR74 TRIM74 SLC25A2 SNORD75 DAB2 LOC100130916 SNORD115-24 SNORD45C AHSG UNC93A IGHG4
DOK6 APOA1 APOC3 GPD1 TSPY4 PMCHL2 IFITM3 TMEM229B PUS10 CACNB4 GCAT SLC22A3 HEPN1 ENPP3 GPHA2 MYO10 ACSM2B VPS52 FBXO4 SPTLC3 SIAE FAM90A1 ST3GAL1 EIF2A SSTR5-AS1
SNORA24 MTTP STAG1 GATM OR2A9P APOH GPAM CBS RPL27A VNN1 SNORD115-25 SORBS2 SNORD42A SEC11C CPB2 SLC38A5 CIDEC SHC3 FAM182B ODAM HLA-DPB1 ATP6V1G2-DDX39B NBPF5P GAS2 FREM1
MPIG6B SNORD115-42 SLC38A11 BCAT1 SNHG3 CD209 RNU1-1 SNORD50B CILK1

Study: GSE27420
